Organism: Homo sapiens
Source: Harmonizome dataset LINCS L1000 CMAP Chemical Perturbation Consensus Signatures
Set type: small molecule perturbation
Association: gene-small molecule associations by differential expression of gene following small molecule perturbation
Measurement: gene expression by L1000 assay

Increased expression (354):
SCCPDH, ETFA, SERTAD3, STK25, GNG13, NME1, SLC5A4, VPS53, GRPR, H2BC14, POM121L2, GPLD1, BDH1, OLA1, EDEM2, RPL23AP32, NDUFA10, FAM76A, F2RL2, RAB40B, HJURP, LGALS13, CEP112, PRR14L, SLC2A4RG,
CLEC1A, SNRPF, GPR31, H2BC3, NAP1L1, MC5R, NPY6RP, FOXN2, RPL38, OR7C2, HLA-F-AS1, PROCR, HSD3B1, CDK16, SYNGR2, IFNA21, APOBEC1, TAS2R13, ILKAP, OR2C1, RPL13P5, TTC22, BTBD18, KRTAP4-7, RNF39,
IFNA14, PTMA, UGT2B28, DIPK2B, IFNA4, GRM7, ADAMTS12, MC2R, EOLA2-DT, HMGB3, PPCS, IFNA7, HOXB7, SLC12A7, ATIC, GRM4, SFTPB, OR2W1, RNF185, KCNK7, SLC25A6, DTYMK, PRDM9, HTR1A, BICDL1,
LUZP4, RPS25, DNAJC10, EBNA1BP2, ZNF440, C1orf115, PYCARD, MDM4, VDAC2, LATS1, RFTN1, KLF8, CYP2U1, NIPSNAP3B, SLC25A42, MBTD1, APOE, NPVF, CLN6, COL9A3, SERHL2, KCNJ9, NSUN5, IGBP1, PLEK2,
LINC00588, ZNF550, PDCD6, SPTBN5, CCT5, ABCA12, GRM1, RPS17, RPS27L, PSMD14, CRHR2, KIF5A, GSTCD, TRIM48, HTR1D, CCL2, LIMS1, LENEP, UCKL1, RBMX, RPS6KA6, LONRF3, SERPINA1, RBBP7, LAD1,
SLC47A1, CNTN5, CCDC30, ABL2, ME1, CROCCP3, BTG2-DT, DSC1, HTR3A, RIMS2, SCIN, PLIN2, C6orf15, OR2S2, ANKRD40, TXN, PXMP2, GLRA1, GPA33, PXMP4, KCNJ10, PCDHGB5, ACVR2B-AS1, CUL3, GRM6,
ABCA4, KRTAP5-8, UGP2, RPL19, ART4, GRM5, HS1BP3, ABCC3, CD72, SLIRP, RBMS2, HYI, FBXW10B, DCHS2, SIGLEC1, WRNIP1, AHCY, SAP30BP, DEPDC1B, GABRA1, MMP24, SLC25A38, IER5, INSL6, SLC35F6,
ARPC2, TPX2, ACSM1, BMP4, EMCN, TPI1, TRH, RASSF1, MPL, GARNL3, KISS1, STX16, TECTA, SDHAP1, MRPS16, NPBWR2, MDH1, MAP3K12, CDK5RAP1, POU1F1, CHRM5, GPR143, GABRA4, CNR2, HAO2,
RPL14, BMX, SEPTIN2, SUB1, GDF10, CTSC, ITGB4, GSTT1, ADRM1, ZIC4, NKAIN1, JADE1, BPY2, STX1A, AAK1, ACVRL1, FOXD1, CBLN1, SUSD5, ARHGEF10, EEF1B2, MEP1B, SSX7, AKR1C3, ALDH3B2,
H3-4, ASPHD1, CASZ1, ATP2C2, HRH3, ARMC9, MAS1, HSD17B2, SMPD2, TM4SF4, SNRPE, PCDHGB6, EIF3H, SMO, PPP4R4, TRMU, OGG1, PDCD1LG2, OPHN1, CCNK, HOXB2, THRB, ZMYND8, CDKL5, MYO16,
GRIA1, MMP27, CABP5, PPME1, MRPS15, SHMT1, NDUFS6, UQCRH, RPL12, GAGE1, DRC4, CDHR1, DKK1, DAPK2, NALF2, AP2B1, WNT16, FAR2, PRDX1, GJB4, OR1A1, ZNF160, MGST2, GUCY2C, SLC22A6,
KMO, KRTAP2-4, NPAP1, KRT84, PCDH11X, SDHA, ASPSCR1, FRMD4A, FGF22, INCENP, KPLCE, MPZ, CLTA, SNF8, OXA1L, H3C1, PODNL1, MYO15B, CHRNA9, TREM2, MCHR1, LGALSL, CDKN2C, HSPE1, FBXW12,
CA1, SLC1A6, MT4, WSCD2, CTNNA3, LRP1B, HMGB1, KCNMB4, KSR1, BDNF, ADAM20, PLXND1, SGPP1, PDK4, YWHAB, JAK3, MED4, MST1R, PON2, P2RY4, PRKG2, H2AC13, SLC22A2, ADAM11, TUBB6,
COX5A, METTL5, DIO2, PAIP1, SERPINB9, APAF1, MC4R, TRPC5, PSMD1, TRADD, STRA6, CHD2, KCNV1, GGA2, INHBC, NRBP1, CLEC2D, FOXI1, DDIT3, TSPAN32, GPRC5A, SLC6A20, MTHFD1, CDCA4, FAM50A,
ALLC, ANK3, SH2B2, ACE2

Decreased expression (279):
PPIA, RPS18, RPS23, RPL7A, RPS10, CFL1, RPL23A, INS, HOXD10, CELA2B, CELA2A, CPA1, DOCK4, CTRC, RPL37A, CASC3, CRHR1, EIF4G3, HOXD11, PNLIP, HOXA1, LRRC15, KRT13, CLCN1, DHRS1,
UBE2L6, TP63, HDAC3, WWOX, MEIS2, AFG2B, SLC18A3, DAAM2, CCN5, USP20, ADAMTS2, ZNF672, UPK1B, NDUFAF1, DVL3, SLC14A1, GAS1, HOXD3, MEPE, RPL21, APC, WLS, INPP1, PLA2G12A, RPL41,
S1PR2, CTRB2, PDE9A, OBI1, TBP, ENTPD7, TSPYL5, CLINT1, AGGF1, DENND5A, POU3F4, RPS15, CREB1, GNPDA1, DDX52, OSBPL11, KIF2A, NIT1, EXTL2, DHPS, PPP1R1A, MYLK, ATP2C1, KLK3, MAPK9,
MTOR, ADA, TRO, PRSS1, OGFOD2, MED20, DMXL1, SPHK2, MAP3K4, DRC9, ECM2, PENK, MAST3, RNF144A, SMCO4, KLK2, WDHD1, SLC27A5, CDYL, MAN1A2, FAM8A1, TRIB2, IRF4, SDHAF1, RPL39,
STEAP1B, KMT5B, FXYD3, CTRL, LCMT2, KIDINS220, DSC2, CCN4, FBXO42, CSDE1, ANKS1A, SYNRG, NSUN3, SLC30A5, KIF5C, ARG2, YJU2B, KRT24, KRTAP1-1, RAB23, EML1, NOX5, B4GALT4, SYNE3, PLCH2,
CDH22, INSRR, SLC16A7, PINK1, NMB, APPBP2, APLP1, BTN3A2, GOSR1, CUZD1, RABGAP1, TMPRSS11E, KIAA0586, PDIA5, JAK2, IAPP, TEX30, ROPN1B, SYT5, SREK1IP1, NDST2, YTHDC1, SPA17, ATP2B4, ATP11B,
IFT56, ELP4, ZNF177, HSD17B4, PDE10A, BEND5, PAIP2B, FAM171A1, ENOX2, IL1A, PRUNE1, CELP, CLPS, NUDT4, TMEM127, KCNQ4, PDGFRA, CAPN1, GCLC, MYO5A, CRISPLD2, SMIM7, ZBTB39, SLC43A1, INTS12,
NPHP4, RBM17, CELA3B, EDEM3, GPATCH1, HAS2, TENM4, RPL30, GALNT1, TPST1, RIT1, GPR135, PHTF1, ASAP2, MYNN, RPS6KB2, DOP1A, DNAH17, CT62, CCPG1, MFAP1, NFKBIL1, TAF1A, TMPRSS2, TP53BP1,
PRKD1, NLRP3, FBXL4, CLCA4, ADCY8, DST, TCEAL4, ZNF423, SVIL, BAHD1, KRT15, LRP6, BEX3, WDR37, HIVEP1, PCYOX1, TBC1D4, BTN2A2, WFDC8, RAD9A, CYTH1, TCEA2, GLG1, SKIC2, MACROH2A2,
LINC02249, LCOR, LANCL2, UNC119B, C2, PKNOX1, RRP1B, AKAP4, COL16A1, TONSL, TTC13, YES1, CR1, EXD2, BTN3A1, ASH2L, C11orf24, PNLIPRP1, HES1, GOLPH3L, CASP7, TMEM47, SERPING1, GFPT1, LMO1,
EPB41L4B, ACP3, DRD5, MYL10, APC2, PACRG, SERPINB2, CORT, ECHDC1, CPT2, SEPTIN7, PHLDA2, NTRK1, RPL32, SLC16A5, EPHA3, OSBP, WT1, CHTOP, SOX2, RASAL2, MAML1, PUS7L, TBCCD1, PLAGL2,
NEK4, USP25, TRIM24, PDZRN3

Gene list: BRD-K75657700
